Set: BRD-K81592585_DM-55-3 BRD-K81592585_A375_24.0_h_10.0_um
Species: Homo sapiens
Database: Harmonizome dataset LINCS L1000 CMAP Signatures of Differentially Expressed Genes for Small Molecules
Set type: small molecule perturbation
Association: gene-small molecule associations by differential expression of gene following small molecule perturbation
Measurement: gene expression by L1000 assay

Increased expression (61):
RUBCNL, ANKRD10, TXNIP, PDIA3, SLC5A6, GYPC, TMBIM1, SMC1A, CHI3L1, TSPAN7, LOX, GAS1, GRIA2, GPC3, FN1, AKAP12, LDLR, HHEX, SLC16A1, HOMER3, CST3, 1060P11.3, CD36, NCAM1, IGFBP2,
SCD, KLF6, MSLN, IRS2, HBD, RNF128, UGCG, ALDOC, CHAC1, SERPINF1, CTSE, ZFP36L1, FASN, LMO4, TCN1, NELL2, FST, NMB, PDZK1IP1, TM4SF4, TESC, F13A1, PRKCB, RAMP1, PENK,
TNNT1, BEX1, LAMP1, CDKN2A, HMGCS1, IGFBP5, CRABP2, TGFA, HMOX1, S100P, ERP29

Decreased expression (108):
- DLD (dihydrolipoamide dehydrogenase)
- PSIP1 (PC4 and SRSF1 interacting protein 1)
- MT1G (metallothionein 1G)
- TFPI2 (tissue factor pathway inhibitor 2)
- TOP2A (DNA topoisomerase II alpha)
- KRT17 (keratin 17)
- MT1E (metallothionein 1E)
- CRIM1 (cysteine rich transmembrane BMP regulator 1)
- MT1HL1 (metallothionein 1H like 1)
- MT1H (metallothionein 1H)
- MAP7 (microtubule associated protein 7)
- CCL19 (C-C motif chemokine ligand 19)
- KRT14 (keratin 14)
- EFHD1 (EF-hand domain family member D1)
- CEP55 (centrosomal protein 55)
- CREM (cAMP responsive element modulator)
- SMC2 (structural maintenance of chromosomes 2)
- RRP1B (ribosomal RNA processing 1B)
- SLC25A46 (solute carrier family 25 member 46)
- NBN (nibrin)
- TFAP2B (transcription factor AP-2 beta)
- NDUFA5 (NADH:ubiquinone oxidoreductase subunit A5)
- SLC25A4 (solute carrier family 25 member 4)
- MET (MET proto-oncogene, receptor tyrosine kinase)
- TOX3 (TOX high mobility group box family member 3)
- USP22 (ubiquitin specific peptidase 22)
- GPSM2 (G protein signaling modulator 2)
- NAV2 (neuron navigator 2)
- NANS (N-acetylneuraminate synthase)
- MT2A (metallothionein 2A)
- S100A13 (S100 calcium binding protein A13)
- ARMCX2 (armadillo repeat containing X-linked 2)
- CEP57 (centrosomal protein 57)
- PKP2 (plakophilin 2)
- HMG20B (high mobility group 20B)
- SLC25A32 (solute carrier family 25 member 32)
- PAPSS2 (3'-phosphoadenosine 5'-phosphosulfate synthase 2)
- AREG (amphiregulin)
- TLR4 (toll like receptor 4)
- CTNND1 (catenin delta 1)
- MT1X (metallothionein 1X)
- IGFBP7 (insulin like growth factor binding protein 7)
- DCN (decorin)
- DNAJC15 (DnaJ heat shock protein family (Hsp40) member C15)
- CXCL14 (C-X-C motif chemokine ligand 14)
- CHEK1 (checkpoint kinase 1)
- CHMP4A (charged multivesicular body protein 4A)
- CD24 (CD24 molecule)
- OXA1L (OXA1L mitochondrial inner membrane insertase)
- RECQL (RecQ like helicase)
- RIN2 (Ras and Rab interactor 2)
- NFIB (nuclear factor I B)
- ATF1 (activating transcription factor 1)
- EBNA1BP2 (EBNA1 binding protein 2)
- KRT15 (keratin 15)
- DST (dystonin)
- PAICS (phosphoribosylaminoimidazole carboxylase and phosphoribosylaminoimidazolesuccinocarboxamide synthase)
- SULT1C2 (sulfotransferase family 1C member 2)
- PUS7 (pseudouridine synthase 7)
- DKK1 (dickkopf Wnt signaling pathway inhibitor 1)
- SOAT1 (sterol O-acyltransferase 1)
- NRIP1 (nuclear receptor interacting protein 1)
- TACSTD2 (tumor associated calcium signal transducer 2)
- EPB41L2 (erythrocyte membrane protein band 4.1 like 2)
- ARHGAP29 (Rho GTPase activating protein 29)
- GOLT1B (golgi transport 1B)
- SMS (spermine synthase)
- HPRT1 (hypoxanthine phosphoribosyltransferase 1)
- ORC5 (origin recognition complex subunit 5)
- SEMA3C (semaphorin 3C)
- LUM (lumican)
- PBK (PDZ binding kinase)
- SNAPC1 (small nuclear RNA activating complex polypeptide 1)
- GOLPH3 (golgi phosphoprotein 3)
- DNAJB1 (DnaJ heat shock protein family (Hsp40) member B1)
- SCNN1A (sodium channel epithelial 1 subunit alpha)
- TPD52 (tumor protein D52)
- ZIC1 (Zic family zinc finger 1)
- CD59 (CD59 molecule (CD59 blood group))
- MT1F (metallothionein 1F)
- CXCL9 (C-X-C motif chemokine ligand 9)
- RIDA (reactive intermediate imine deaminase A)
- RBM47 (RNA binding motif protein 47)
- STAT1 (signal transducer and activator of transcription 1)
- SCGB2A2 (secretoglobin family 2A member 2)
- DYNLT3 (dynein light chain Tctex-type 3)
- CCNE2 (cyclin E2)
- TMEM45A (transmembrane protein 45A)
- GALNT6 (polypeptide N-acetylgalactosaminyltransferase 6)
- SC5D (sterol-C5-desaturase)
- FXYD2 (FXYD domain containing ion transport regulator 2)
- NAA38 (N-alpha-acetyltransferase 38, NatC auxiliary subunit)
- TM4SF1 (transmembrane 4 L six family member 1)
- BET1 (Bet1 golgi vesicular membrane trafficking protein)
- TFPI (tissue factor pathway inhibitor)
- FOSL2 (FOS like 2, AP-1 transcription factor subunit)
- OXCT1 (3-oxoacid CoA-transferase 1)
- ADI1 (acireductone dioxygenase 1)
- CETN3 (centrin 3)
- RALA (RAS like proto-oncogene A)
- CSRP1 (cysteine and glycine rich protein 1)
- LIMCH1 (LIM and calponin homology domains 1)
- PRPF4 (pre-mRNA splicing tri-snRNP complex factor PRPF4)
- IGL (immunoglobulin lambda locus)
- GNG11 (G protein subunit gamma 11)
- CRYZ (crystallin zeta)
- KANK1 (KN motif and ankyrin repeat domains 1)
- ADGRF5 (adhesion G protein-coupled receptor F5)
